Organism: Mus musculus
Source: Enrichr library Gene Perturbations from GEO
Set type: genes differentially expressed after knockdown, knockout, mutation or overexpression of the named gene
Resource: http://www.ncbi.nlm.nih.gov/geo/

Up-regulated or higher (292):
1200015M12Rik, 1600014C10Rik, Abcg5, Abhd14b, Acox2, Adh5, Ahcy, Akr1c6, Alas1, Aldh1l1, Ambp, Angptl3, Aox3, Apcs, Apoa1, Apoc1, Apom, Por, Arg1, Arhgdia, Asic5, Asl, Ass1, Tat, Atp5f1a,
Atp5f1c, C3, C4bp, C6, C8a, C8b, C9, Calr, Ccl9, Cd302, Cdip1, Cdo1, Cebpb, Ces1c, Ces3b, Cfhr1, Chp1, Clta, Clu, Cnih1, Col18a1, Cox6b1, Cox6c, Cp, Cpn2,
Cps1, Creld2, Cth, Ctsl, Cyp1a2, Cyp27a1, Cyp2a5, Cyp2b10, Cyp2c23, Cyp2c29, Cyp2c38, Cyp2c39, Cyp2c54, Cyp2c68, Cyp2c70, Cyp3a13, Cyp3a25, Cyp4f14, Cyp7b1, Dcxr, Ddrgk1, Dgat2, Crp, Dmgdh, Dnajb11,
Dnajb9, Dstn, Eef1a1, Eef2, Lbp, Eif4a2, Erh, Etfbkmt, Eva1a, F2, Fau, Fdps, Fetub, Fgb, Fgg, Fgl1, Fkbp5, Fmo5, Fth1, Rgs16, Glud1, Gm10268, Gm10269, Gm10335, Gm10709,
Gm12191, Gm12508, Gm16409, Gm4076, Gm5805, Gm6402, Gm8225, Got1, Gpld1, Gsta3, Gstm1, Gstp1, Gulo, Hal, Hamp, Hao1, Hba-a2, Hbb-b1, Herpud1, Hint1, Hnf4a, Hopx, Hpd, Hpn, Hpx,
Hsd3b5, Hsp90b1, Hspa5, Igfbp1, Il17re, Il1r1, Inhca, Inmt, Iscu, Keg1, Klf15, Kng1, Kyat3, Lcat, LOC100044627, LOC100503055, LOC630855, Lpin1, Manf, Gckr, Mt1, Mt2, Mup10, Mup3, Naca,
Nat8f1, Ncoa4-ps, Ndrg2, Ndufa13, Ndufb11, Nme2, Nnmt, Hrg, Nsdhl, Oaz1, Oaz1-ps, Pah, Pdia3, Pebp1, Pecr, Pgk1, Pgrmc1, Phyh, Pigr, Pim3, Pipox, Plg, Polr2l, Pon1, Ppib,
Prdx1, Proc, Prodh, Pttg1, Pygl, Pzp2, Rabac1, Rdh7, Retreg1, Rgn, Rpl10, Rpl10a, Rpl11, Rpl12, Rpl13, Rpl14, Rpl14-ps1, Rpl15, Rpl17-ps10, Rpl17-ps9, Rpl18, Rpl19, Rpl23, Rpl26, Rpl27a,
Rpl28, Rpl3, Rpl31-ps17, Rpl34, Rpl35, Rpl35a, Rpl36, Rpl36al, Rpl37a, Rpl38, Rpl4, Rpl41, Rpl7, Rpl7a, Rpl8, Rpl9, Rplp1, Rps10, Rps11, Rps14, Rps15, Rps15a, Rps16-ps2, Rps17, Rps18,
Rps18-ps6, Rps2, Rps23, Rps24, Rps26, Rps27a, Rps27l, Rps27rt, Rps28, Rps29, Rps3, Rps3a1, Rps4x, Rps5, Rps6-ps4, Rps7, Rps8, Rps9, Rpsa, Saa4, Saraf, Sardh, Sds, Sdhb, Sec61b,
Serinc3, Serp1, Serpina1a, Serpina1b, Serpina1c, Serpina3k, Serpina3m, Serpina3n, Serpind1, Serpinf2, Serping1, Slc27a5, Slc35b1, Slc37a4, Slc3a1, Slco1a1, Slco1a4, Sod1, Sord, Spcs2, Ssr3, Stard10, Steap4, Sult1a1, Sult1d1,
Syvn1, Tff1, Timm13, Tmbim6, Tmem205, Ttc36, Ttpa, Ubb-ps, Uba52, Ufc1, Ugt1a10, Ugt2a3, Ugt2b1, Upb1, Vtn, Wfdc21, Xbp1

Down-regulated or lower (308):
0610005C13Rik, 1200016E24RIK, 2010003K11Rik, 3930401B19Rik, Aadac, Aars1, Abcb4, Abcc3, Abcc6, Abcd3, Abcg2, Acaa1b, Acaa2, Acad11, Acadl, Acadm, Acat1, Aco2, Acot3, Acot8, Acox1, Acsl1, Acsl5, Actg1, Adh1,
Adipor2, Adtrp, Agmat, Agxt, Ak2, Alad, Aldh1a7, Aldh3a2, Aldh4a1, Aldh9a1, Aldob, Amacr, Amy2a4, Anxa5, Apoa2, Apoa4, Apoa5, Apob, Apoc2, Apof, Apon, Atf5, B2m, Bbox1, BC004004,
BC094435, Bdh1, Bkgd, Blvrb, Bsg, C2, C4b, C8g, Cald1, Cpb1, Cct6a, Cd1d1, Cebpa, Cel, Cela1, Cela2a, Cela3b, Ces1f, Chchd10, Chchd2l2, Chdh, Chkb, Chpt1, Cidea, Cideb,
Cidec, Cisd1, Cldn3, Clps, Clstn3, Cmbl, Cmpk1, Comt, Cox7a2, Cpa1, Cpt1a, Cpt2, Creb3l3, Creg1, Crot, Csad, Ctdsp1, Ctrb1, Ctrl, Cpn1, Cyp2c37, Cyp2c50, Cyp2d26, Cyp2j5, Cyp4a10,
Cyp4a12a, Cyp4a14, Cyp8b1, Dbi, Dcaf11, Decr1, Decr2, Dhrs4, Dnaja1, Dynlrb1, Ech1, Eci1, Eci2, Egr1, Ehhadh, Eif4a1, Elovl2, Elovl5, Eno1b, Entpd5, Ephx1, Ephx2, Etfdh, Fabp1, Fabp2,
Fads2, Fam162a, Fcgrt, Fga, Fitm1, Ftl1, Ftl2-ps, Fxyd1, G0s2, G6pc1, Gapdh, Gcgr, Gjb2, Gk, Glo1, Cycs, Gm12481, Gm16374, GM20253, Gm3150, Gm3579, Got2, Gpd1, Gpx4, Grhpr,
Grina, Grn, Grpel1, Gstk1, Gstt2, H1f2, H2-Q10, H2bc13, H2bc4, H6pd, Hacd3, Hacl1, Hadh, Hadha, Hadhb, Hgd, Hmgcl, Hmgcs2, Hsd11b1, Hsd17b10, Hsd17b11, Hsd17b12, Hsd17b4, Hsd3b7, Hsdl2,
Hsp90aa1, Hspa8, Hspb1, Hspd1, Htatip2, Igfbp2, Igtp, Iigp1, Inhbc, Inhbe, Inpp5j, Insig2, Lap3, Lclat1, Ldha, Lect2, Lgals3bp, Lgals8, Lgals9, Lhpp, Lipa, Lonp2, Lsr, Map1lc3a, Mat1a,
Mbl2, Mgll, Mmadhc, Msrb1, Mtarc1, Psap, Mttp, Mug3-ps, Mup7, Nat8f2, Ndufa3, Ndufb7, Ndufs2, Oaf, Oat, Oplah, Pank1, Paqr7, Parp9, Pcbd1, Pcsk6, Pctp, Pcx, Pcyt2, Perp,
Pex11a, Phlda1, Plin2, Pltp, Pnlip, Pnliprp1, Pnp, Pnpla7, Rbp4, Ppa1, Prdx3, Prdx6, Prss2, Prss3b, Pxmp4, RAB1, Rdh16, Retsat, Rexo2, Rnase1, Rpl13a, Rpl39, Rplp0, Rtn4, S100a10,
Sar1b, Cd36, Scd1, Sco2, Sdc1, Sec14l2, Selenop, Sigmar1, Slc16a1, Slc22a1, Slc22a5, Slc25a10, Slc25a13, Slc25a15, Slc25a20, Slc25a22, Slc25a25, Slc25a39, Slc25a42, Slc25a47, Slc27a2, Snrnp27, Sqstm1, Srsf5, Suclg1,
Suox, Sycn, Me1, Tcl1b3, Tecr, Tgoln1, Tgoln2, Tlcd4, Tmed4, Tmem147, Tmem243, Tmsb4x, Tmt1b, Tnfaip8l1, Tpi1, Trf, Trp53inp2, Try5, Tsc22d1, Tspan31, Ttr, Ubc, Ugt2b5, Uox, Usp10,
Usp18, Vcp, Vkorc1, Vnn1, Vti1b, Zdhhc12, Zfand6, Zg16

Gene set: Gys1 KO mouse GSE2198 sample 2459
Study: GSE2198
